Organism: Homo sapiens
Source: Enrichr library LINCS L1000 Chem Pert
Set type: genes differentially expressed after treatment with a drug or compound
Resource: https://clue.io/

Up-regulated or higher (55):
- ABHD4 (abhydrolase domain containing 4, N-acyl phospholipase B)
- ADCK2 (aarF domain containing kinase 2)
- ADH5 (alcohol dehydrogenase 5 (class III), chi polypeptide)
- ALDH3A1 (aldehyde dehydrogenase 3 family member A1)
- ALDH3A2 (aldehyde dehydrogenase 3 family member A2)
- ANO2 (anoctamin 2)
- ARHGEF12 (Rho guanine nucleotide exchange factor 12)
- ATP2B2 (ATPase plasma membrane Ca2+ transporting 2)
- B4GALT7 (beta-1,4-galactosyltransferase 7)
- BIN3-IT1 (BIN3 intronic transcript 1)
- BMP2K (BMP2 inducible kinase)
- C6orf62 (chromosome 6 open reading frame 62)
- CCDC81 (coiled-coil domain containing 81)
- CDC45 (cell division cycle 45)
- CDS2 (CDP-diacylglycerol synthase 2)
- CGA (glycoprotein hormones, alpha polypeptide)
- CHERP (calcium homeostasis endoplasmic reticulum protein)
- CR2 (complement C3d receptor 2)
- CSF2RA (colony stimulating factor 2 receptor subunit alpha)
- CXCR5 (C-X-C motif chemokine receptor 5)
- CYP2A7 (cytochrome P450 family 2 subfamily A member 7)
- CYP2A7P1 (cytochrome P450 family 2 subfamily A member 7 pseudogene 1)
- CYP3A43 (cytochrome P450 family 3 subfamily A member 43)
- DTNA (dystrobrevin alpha)
- FOXC2 (forkhead box C2)
- GADD45A (growth arrest and DNA damage inducible alpha)
- GRB10 (growth factor receptor bound protein 10)
- HAVCR1 (hepatitis A virus cellular receptor 1)
- HLA-DMA (major histocompatibility complex, class II, DM alpha)
- IGFBP1 (insulin like growth factor binding protein 1)
- IL6 (interleukin 6)
- KAZALD1 (Kazal type serine peptidase inhibitor domain 1)
- KRT5 (keratin 5)
- LOC92249
- LSM14A (LSM14A mRNA processing body assembly factor)
- MARS1 (methionyl-tRNA synthetase 1)
- MPC1 (mitochondrial pyruvate carrier 1)
- NALF2 (NALCN channel auxiliary factor 2)
- NAXD (NAD(P)HX dehydratase)
- NMT1 (N-myristoyltransferase 1)
- NR0B1 (nuclear receptor subfamily 0 group B member 1)
- NR0B2 (nuclear receptor subfamily 0 group B member 2)
- NR1H2 (nuclear receptor subfamily 1 group H member 2)
- P4HA2 (prolyl 4-hydroxylase subunit alpha 2)
- PLEKHH3 (pleckstrin homology, MyTH4 and FERM domain containing H3)
- PLEKHJ1 (pleckstrin homology domain containing J1)
- PTPN6 (protein tyrosine phosphatase non-receptor type 6)
- RPL7 (ribosomal protein L7)
- RSU1 (Ras suppressor protein 1)
- RTN2 (reticulon 2)
- SOX4 (SRY-box transcription factor 4)
- TGFB3 (transforming growth factor beta 3)
- TIMM22 (translocase of inner mitochondrial membrane 22)
- UBQLN2 (ubiquilin 2)
- ZWILCH (zwilch kinetochore protein)

Down-regulated or lower (109):
- AASS (aminoadipate-semialdehyde synthase)
- ABCC6 (ATP binding cassette subfamily C member 6)
- ADK (adenosine kinase)
- ADSL (adenylosuccinate lyase)
- AGK (acylglycerol kinase)
- AGRN (agrin)
- AK2 (adenylate kinase 2)
- AKR1C1 (aldo-keto reductase family 1 member C1)
- APEH (acylaminoacyl-peptide hydrolase)
- ARHGAP1 (Rho GTPase activating protein 1)
- ARHGAP33 (Rho GTPase activating protein 33)
- ARID4B (AT-rich interaction domain 4B)
- ARPP19 (cAMP regulated phosphoprotein 19)
- ASIC2 (acid sensing ion channel subunit 2)
- ATP2C1 (ATPase secretory pathway Ca2+ transporting 1)
- ATP6V0A1 (ATPase H+ transporting V0 subunit a1)
- ATP6V0E1 (ATPase H+ transporting V0 subunit e1)
- ATXN7L1 (ataxin 7 like 1)
- BCLAF1 (BCL2 associated transcription factor 1)
- BEX4 (brain expressed X-linked 4)
- BLCAP (BLCAP apoptosis inducing factor)
- BOP1 (BOP1 ribosomal biogenesis factor)
- BTBD7 (BTB domain containing 7)
- CALU (calumenin)
- CASP6 (caspase 6)
- CDC16 (cell division cycle 16)
- CENPC (centromere protein C)
- CEP72 (centrosomal protein 72)
- CFAP68 (cilia and flagella associated protein 68)
- CHRNA4 (cholinergic receptor nicotinic alpha 4 subunit)
- CLN5 (CLN5 lysosomal BMP synthase)
- CMPK1 (cytidine/uridine monophosphate kinase 1)
- COCH (cochlin)
- COL1A2 (collagen type I alpha 2 chain)
- CSRP1 (cysteine and glycine rich protein 1)
- CSTF2 (cleavage stimulation factor subunit 2)
- CTNNAL1 (catenin alpha like 1)
- CTSE (cathepsin E)
- CTTN (cortactin)
- CUL4A (cullin 4A)
- CUL4B (cullin 4B)
- DACT1 (dishevelled binding antagonist of beta catenin 1)
- DDR2 (discoidin domain receptor tyrosine kinase 2)
- EBLN2 (endogenous Bornavirus like nucleoprotein 2)
- EBNA1BP2 (EBNA1 binding protein 2)
- EBP (EBP cholestenol delta-isomerase)
- EID1 (EP300 interacting inhibitor of differentiation 1)
- ERVMER34-1 (endogenous retrovirus group MER34 member 1, envelope)
- EZR (ezrin)
- FAM182B (family with sequence similarity 182 member B)
- FERMT2 (FERM domain containing kindlin 2)
- FKBP1A (FKBP prolyl isomerase 1A)
- GOLGA2 (golgin A2)
- GPER1 (G protein-coupled estrogen receptor 1)
- GTF2E2 (general transcription factor IIE subunit 2)
- GYG2 (glycogenin 2)
- H3C11 (H3 clustered histone 11)
- HBB (hemoglobin subunit beta)
- HEMK1 (HemK methyltransferase 1, mitochondrial release factors N(5)-glutamine)
- HNRNPH2 (heterogeneous nuclear ribonucleoprotein H2)
- ITGA10 (integrin subunit alpha 10)
- JAK3 (Janus kinase 3)
- KCNJ5 (potassium inwardly rectifying channel subfamily J member 5)
- KERA (keratocan)
- KIFBP (kinesin family binding protein)
- LONP2 (lon peptidase 2, peroxisomal)
- LRPAP1 (LDL receptor related protein associated protein 1)
- MAP3K4 (mitogen-activated protein kinase kinase kinase 4)
- MAPK9 (mitogen-activated protein kinase 9)
- MBD2 (methyl-CpG binding domain protein 2)
- MIA2 (MIA SH3 domain ER export factor 2)
- MRPS2 (mitochondrial ribosomal protein S2)
- MYO1F (myosin IF)
- NOP14-AS1 (NOP14 antisense RNA 1)
- NRAS (NRAS proto-oncogene, GTPase)
- PBX1 (PBX homeobox 1)
- PIGB (phosphatidylinositol glycan anchor biosynthesis class B)
- PKP3 (plakophilin 3)
- PMEPA1 (prostate transmembrane protein, androgen induced 1)
- POLR1HASP (POLR1H antisense, pseudogene)
- PPIA (peptidylprolyl isomerase A)
- PPIB (peptidylprolyl isomerase B)
- PPID (peptidylprolyl isomerase D)
- PPIL2 (peptidylprolyl isomerase like 2)
- PPP1R14B (protein phosphatase 1 regulatory inhibitor subunit 14B)
- PSMD10 (proteasome 26S subunit, non-ATPase 10)
- PWP1 (PWP1 homolog, endonuclein)
- RAB11FIP2 (RAB11 family interacting protein 2)
- RABL6 (RAB, member RAS oncogene family like 6)
- RALB (RAS like proto-oncogene B)
- RASGRP2 (RAS guanyl releasing protein 2)
- SNHG20 (small nucleolar RNA host gene 20)
- SPACA9 (sperm acrosome associated 9)
- SYNGR3 (synaptogyrin 3)
- TRPM3 (transient receptor potential cation channel subfamily M member 3)
- USB1 (U6 snRNA biogenesis phosphodiesterase 1)
- UTP25 (UTP25 small subunit processome component)
- VAV3 (vav guanine nucleotide exchange factor 3)
- VIPAS39 (VPS33B interacting protein, apical-basolateral polarity regulator, spe-39 homolog)
- WASF3 (WASP family member 3)
- ZNF839 (zinc finger protein 839)
- ZNF93 (zinc finger protein 93)
- ZNHIT1 (zinc finger HIT-type containing 1)
- ZNRF4 (zinc and ring finger 4)
- ZP2 (zona pellucida glycoprotein 2)
- ZPBP (zona pellucida binding protein)
- ZRSR2 (zinc finger CCCH-type, RNA binding motif and serine/arginine rich 2)
- ZYX (zyxin)
- ZZEF1 (zinc finger ZZ-type and EF-hand domain containing 1)

Gene list: CPC006 LOVO 6H-BRD-K31342827-12.12
